Organism: Homo sapiens
Source: Harmonizome dataset CMAP Signatures of Differentially Expressed Genes for Small Molecules
Set type: small molecule perturbation
Association: gene-small molecule associations by differential expression of gene following small molecule perturbation
Measurement: gene expression by microarray

Increased expression (99):
STUM, GTF3C5, MFNG, PDLIM7, ZFHX3, ALG12, NOP16, CDKAL1, EZH1, SYNE1, HOOK1, FUT6, ESRRA, SIRT6, MRM1, NR2F2, KIRREL1, JUN, SMG6, ATG10, ASIC3, SLC48A1, VGF, SLC9A8, PRDM2,
GABBR2, RPL10, PAK3, SNCA, CDADC1, HERC4, OAS1, PARP6, ASIC1, VAV3, DNAJB5, BTBD7, WDR91, ALPK1, ERN2, LOC100272216, SMAD3, CPT1A, TPM1, FURIN, ZMYM5, PKP3, OGFOD2, CACYBP, LYPD3,
GREB1L, TRIM29, ARHGEF12, ASAP1-IT1, PBX1, PEX5, JAK2, LRP1, CYP17A1, ZBTB43, PIK3IP1, FBXO2, ZNF467, IGF2BP3, NOL12, APOM, GLS2, PDE6C, APOE, ZNF253, WNT7A, SP100, PDK3, ZBTB38, CISH,
CYP3A4, SLC30A1, KCNN1, PRKRIP1, NOP14-AS1, TEDC2, APBB2, SERHL2, FGF1, AURKA, PARVA, SMAD5, RGS4, PER3, ZNF701, REST, PRPH, LYL1, GRM8, JUND, TREX1, ZNF358, IL5RA, EPS8L1

Decreased expression (98):
ABCB8, ACAD10, ACADSB, ACKR3, ACTR3B, ADGRG2, APBB3, ARHGEF10L, ARMC6, ARRB2, B3GALT4, BBS7, BCL11B, BCL2L2, BNC1, BTBD8, C6orf47, CABIN1, CACNA2D2, CBR4, CCNJL, CCZ1B, CD70, CDIPT, CDON,
CLDN8, CNIH3, CNNM1, CNOT6, CTDP1, CYB5R2, DDX60, ECM1, EN1, F3, FBXL15, FPGS, GALK1, GPKOW, HMG20A, HMGB3P1, HOXA1, ITGA10, KLF3, KLHL28, LRP2, MAP3K20, MBTPS2, MCMBP, MCTP1,
MCTP2, MED9, MINDY3, MPDU1, MPI, MRPL44, MXD3, MYL12A, NID2, NME3, NSUN3, NUP62CL, PCYT2, PDGFRL, POLR1F, PPM1G, PRKAA2, QSER1, RABL6, RAC3, RNF167, RNF220, RPUSD2, S1PR1, SETD6,
SH3BGR, SLC12A6, SLC2A6, SLC35H1, SNAPC2, SSNA1, STAG3L4, TIMM50, TINAGL1, TPCN1, TUBA3C, TUBB2B, VGLL3, WDR18, WNT5B, YJU2B, ZFYVE16, ZNF107, ZNF137P, ZNF141, ZNF205, ZNF254, ZNHIT2

Gene list: cloxacillin-2126
